CPC006 MDST8 6H-BRD-K26664453-10.0
Homo sapiens, Enrichr library LINCS L1000 Chem Pert

Set type: genes differentially expressed after treatment with a drug or compound
Resource: https://clue.io/

Up-regulated or higher (51):
ADH5, ARHGAP33, ARHGDIA, ARID3B, ARID5B, ASMT, ATP5MG, BAZ2A, C5, CASP1, CCT8L2, CCZ1, CDC45, CLBA1, CLDN7, CLOCK, CMPK1, CREBBP, DACH1, DNAH6, EHD1, EIF1AX, EMC7, ERBB3, EYA2,
FAM149B1, FBXO9, GAL, GATA1, GK2, GZMK, H2BC8, HNRNPH2, IGF1R, IL13RA1, IL17RB, IPO9, KAZALD1, KLHL27, MBNL1, MEST, MISP, MVB12B, PCM1, PIGH, PKP3, RRP1B, SLCO5A1, SOX4, SPAG7,
UTP25

Down-regulated or lower (70):
DRD1, PRCP, ITGA8, AVEN, CCDC30, ATP5PF, CUL4B, IFNA2, EP400, NFIB, DSG2, CLCNKB, CENPS, MAPK13, DCSTAMP, BMP8A, RAB11FIP2, PLPP1, WNT6, STAMBP, AGGF1, FPGT, CHST3, CIZ1, ASS1,
ALMS1, GGA2, CBFA2T2, BTD, EID1, CLTA, TCTN3, JADE2, COLGALT2, SATB1, ARHGAP28, CDC14B, NALF2, FKBP4, CAPN10, NAXD, NCK2, PRNP, NPR1, LHX1, CTAG2, CA12, COPZ2, BRWD1, DPP6,
ATP2B2, CLPX, GUCY1A2, MSH6, CHD8, APOOL, GRM5, H4C4, CEP290, IGF1R, DYRK2, BATF, ENPP1, CILP, C11orf71, NOTCH1, SMNDC1, GABRA6, RASA1, ASPH
